TTYH2
Homo sapiens, Harmonizome dataset CM4AI KOLF21J CRISPRi Gene Perturbation Atlas

tweety family member 2. This gene encodes a member of the tweety family of proteins. Members of this family function as chloride anion channels. The encoded protein functions as a calcium(2+)-activated large conductance chloride(-) channel, and may play a role in kidney tumorigenesis. Two transcript variants encoding distinct isoforms have been identified for this gene. [provided by RefSeq, Jul 2008] (NCBI Entrez Gene Database, 94015)

Set type: gene perturbation
Association: gene-gene perturbation associations by differential expression of gene A following perturbation of gene B
Measurement: gene expression by RNA-seq

Increased expression (251):
STAB1, COX7A1, ATP13A4, NRN1, KLHL35, GATA6, KCNF1, DNAH8, KLF4, LY6H, OPRK1, MSS51, UNC13C, CLEC7A, TMEM215, SLC12A1, GZMM, CFAP126, AMPD1, SCIMP, OR2L5, PRSS27, CAMK1G, KCNJ9, OLIG3,
LRRC55, CCL5, AANAT, GPT, SSTR1, OR2B6, FAM81B, SIRPB1, UCP1, OSR2, SCEL, TM4SF1, SCNN1G, FAM237B, SPNS2, OPRL1, BFSP2, LCN12, MS4A15, ATOH8, C9orf152, TAS2R13, CCN3, CXCL2, UNC45B,
REN, STING1, TNFSF10, GRIA2, PTH2, NPIPA8, HGD, ZNF683, PTPRC, ACE2, NKX2-4, PCDHA7, HAL, DNAI2, CPED1, SPDYE6, WDR38, ZSWIM2, S1PR5, PTCHD3, PLB1, ATP2B3, EXOC3L1, KLRF1, HSPB6,
IL1RN, IL5, SLC22A14, SRL, TBC1D3F, TAF9B, KNG1, MLN, DNASE1L3, PDIA2, UGT1A8, PCDHB4, SLC5A7, EQTN, MUSTN1, TMEM212, TMPRSS11D, HMGCLL1, RNF17, COL20A1, INHBB, LURAP1L, RDH8, CILP, TWIST1,
PMP2, GLOD5, ADAMDEC1, SPMIP3, ADAM7, NPBWR1, KL, ENTPD3, PHF8, AGA-DT, LOC124902436, CXCR6, HP, GP1BB, GAGE10, GLYATL1B, NIM1K, CD8B2, DUOX2, BTNL3, CXCR5, ALOXE3, KCNN4, LY6G6D, IL27,
LMX1A, WNT2, SMPD1, ZNF831, STRC, LOC124901872, LRRC26, LOC124905976, GFRAL, PCDH12, KLK12, COL6A5, WASL-DT, UTS2R, BEAN1, IL9R, ITGB7, C7orf33, ITGAM, CATSPERZ, DDX4, DCAF8L2, MT1M, TAFA3, RGS8,
PGM5, GPR17, TAS2R43, FRMPD2, TGM3, TGM6, ACOD1, PPP1R3G, CACNG3, PPP1R3C, ELOA2, NRSN1, ELANE, HIGD1C, PRAM1, PRG2, C9orf57, ZXDA, TMEM52B, IRX5, ADIRF, NEUROD1, GPD1, POU3F4, PIK3IP1,
CDK5, UBL5, RNF122, CKAP4, RGPD8, TACSTD2, SMKR1, AVL9, ANKRD13A, COL10A1, FSCN1, H2BC12, SREBF1, FBXO17, METTL24, APBA3, SLC13A5, HEY1, ZNF804A, HMGN3, SLCO2B1, SLC8A3, GOLGA6L10, PRB2, SEZ6L2,
MVK, TRIM35, CYCS, LORICRIN, AP4S1, LIPA, KMT5B, SASH1, REEP1, RTP1, KIF15, DACH2, GOLM2, PPARGC1B, ESYT2, GNG8, NYAP1, PDK3, PTGER1, KCNRG, SALL4, RAB1A, SNAPC3, PTK7, MRPS17,
CSF2RA, SNX6, CYP2S1, PROKR1, GRIP2, MYLK, ZNF689, RFX2, SLC5A3, NME6, PIGF, SMYD3, MIMS1, RAB5C, FBXO46, PTPRF, SF3B5, CDKL4, EPHB6, DCAF15, PCDHGA10, OPRD1, BAX, PRMT6, ZNF200,
ZNF740

Decreased expression (128):
- SYPL2 (synaptophysin like 2)
- SLC26A7 (solute carrier family 26 member 7)
- GPR183 (G protein-coupled receptor 183)
- CYP3A7 (cytochrome P450 family 3 subfamily A member 7)
- S1PR1 (sphingosine-1-phosphate receptor 1)
- FAM50B (family with sequence similarity 50 member B)
- NOS2 (nitric oxide synthase 2)
- TTPA (alpha tocopherol transfer protein)
- NLRC3 (NLR family CARD domain containing 3)
- LRRC38 (leucine rich repeat containing 38)
- DUSP10 (dual specificity phosphatase 10)
- CD1D (CD1d molecule)
- LHX1 (LIM homeobox 1)
- F7 (coagulation factor VII)
- SHISA7 (shisa family member 7)
- TPPP (tubulin polymerization promoting protein)
- FXYD2 (FXYD domain containing ion transport regulator 2)
- TMC3 (transmembrane channel like 3)
- PTK6 (protein tyrosine kinase 6)
- AGBL4 (AGBL carboxypeptidase 4)
- DISP2 (dispatched RND transporter family member 2)
- CD177 (CD177 molecule)
- ST8SIA4 (ST8 alpha-N-acetyl-neuraminide alpha-2,8-sialyltransferase 4)
- AKAP14 (A-kinase anchoring protein 14)
- USH1G (USH1 protein network component sans)
- SLC6A12 (solute carrier family 6 member 12)
- HEYL (hes related family bHLH transcription factor with YRPW motif like)
- PAPOLB (poly(A) polymerase beta)
- BEST2 (bestrophin 2)
- PSPN (persephin)
- TEX12 (testis expressed 12)
- IL11 (interleukin 11)
- TMEM139 (transmembrane protein 139)
- MOG (myelin oligodendrocyte glycoprotein)
- NAA80 (N-alpha-acetyltransferase 80, NatH catalytic subunit)
- HLA-DMB (major histocompatibility complex, class II, DM beta)
- DEFB131B (defensin beta 131B)
- CD248 (CD248 molecule)
- EIF5A (eukaryotic translation initiation factor 5A)
- TLK2 (tousled like kinase 2)
- RHBG (Rh family B glycoprotein)
- GFM1 (G elongation factor mitochondrial 1)
- ZRANB1 (zinc finger RANBP2-type containing 1)
- JDP2 (Jun dimerization protein 2)
- PRKACB (protein kinase cAMP-activated catalytic subunit beta)
- PTAR1 (protein prenyltransferase alpha subunit repeat containing 1)
- CRTAC1 (cartilage acidic protein 1)
- RBPJL (recombination signal binding protein for immunoglobulin kappa J region like)
- MARK1 (microtubule affinity regulating kinase 1)
- ZNF225 (zinc finger protein 225)
- BORCS8 (BLOC-1 related complex subunit 8)
- MAP3K13 (mitogen-activated protein kinase kinase kinase 13)
- TBCC (tubulin folding cofactor C)
- MAP10 (microtubule associated protein 10)
- CHRNA9 (cholinergic receptor nicotinic alpha 9 subunit)
- BMP8A (bone morphogenetic protein 8a)
- KCNMB3 (potassium calcium-activated channel subfamily M regulatory beta subunit 3)
- ANKRD17 (ankyrin repeat domain 17)
- ANKRD29 (ankyrin repeat domain 29)
- URB1 (URB1 ribosome biogenesis factor)
- ZNF764 (zinc finger protein 764)
- DNAAF3 (dynein axonemal assembly factor 3)
- FNDC5 (fibronectin type III domain containing 5)
- PRICKLE3 (prickle planar cell polarity protein 3)
- LMNB1 (lamin B1)
- EFNA1 (ephrin A1)
- TENT5D (terminal nucleotidyltransferase 5D)
- PDE11A (phosphodiesterase 11A)
- SERPINB4 (serpin family B member 4)
- SLC9B1 (solute carrier family 9 member B1)
- SPATA32 (spermatogenesis associated 32)
- EVA1B (eva-1 homolog B)
- CNTD1 (cyclin N-terminal domain containing 1)
- CELA2B (chymotrypsin like elastase 2B)
- SSC5D (scavenger receptor cysteine rich family member with 5 domains)
- NUMB (NUMB endocytic adaptor protein)
- LONP1 (lon peptidase 1, mitochondrial)
- FBXO34 (F-box protein 34)
- SON (SON DNA and RNA binding protein)
- FUNDC2 (FUN14 domain containing 2)
- LRRC37B (leucine rich repeat containing 37B)
- DUOX1 (dual oxidase 1)
- MTFR1 (mitochondrial fission regulator 1)
- TDP1 (tyrosyl-DNA phosphodiesterase 1)
- CSNK1E (casein kinase 1 epsilon)
- PCDHA4 (protocadherin alpha 4)
- ACP3 (acid phosphatase 3)
- ANKHD1 (ankyrin repeat and KH domain containing 1)
- PITPNB (phosphatidylinositol transfer protein beta)
- DCP2 (decapping mRNA 2)
- TARDBP (TAR DNA binding protein)
- RBM45 (RNA binding motif protein 45)
- PTRH2 (peptidyl-tRNA hydrolase 2)
- CHERP (calcium homeostasis endoplasmic reticulum protein)
- CCT5 (chaperonin containing TCP1 subunit 5)
- COG6 (component of oligomeric golgi complex 6)
- RASGRP2 (RAS guanyl releasing protein 2)
- FNBP4 (formin binding protein 4)
- SLC6A15 (solute carrier family 6 member 15)
- ATP2C1 (ATPase secretory pathway Ca2+ transporting 1)
- WDR62 (WD repeat domain 62)
- WDR70 (WD repeat domain 70)
- MTHFD2L (methylenetetrahydrofolate dehydrogenase (NADP+ dependent) 2 like)
- KCNV2 (potassium voltage-gated channel modifier subfamily V member 2)
- AKR1B1 (aldo-keto reductase family 1 member B)
- C1orf159 (chromosome 1 open reading frame 159)
- ATP6V0A2 (ATPase H+ transporting V0 subunit a2)
- MYO1H (myosin IH)
- KBTBD12 (kelch repeat and BTB domain containing 12)
- ZBTB4 (zinc finger and BTB domain containing 4)
- PER3 (period circadian regulator 3)
- FAM20B (FAM20B glycosaminoglycan xylosylkinase)
- MIS12 (MIS12 kinetochore complex component)
- MAPDA (N6-Methyl-AMP deaminase)
- TSLIG2 (tRNA splicing ligase complex subunit 2)
- TSPAN18 (tetraspanin 18)
- ARHGAP24 (Rho GTPase activating protein 24)
- SLC39A8 (solute carrier family 39 member 8)
- VTA1 (vesicle trafficking 1)
- PCMTD1 (protein-L-isoaspartate (D-aspartate) O-methyltransferase domain containing 1)
- FBXO25 (F-box protein 25)
- SHLD2 (shieldin complex subunit 2)
- DCPS (decapping enzyme, scavenger)
- BCLAF3 (BCLAF1 and THRAP3 family member 3)
- GCN1 (GCN1 activator of EIF2AK4)
- NDUFS6 (NADH:ubiquinone oxidoreductase subunit S6)
- POLR2L (RNA polymerase II, I and III subunit L)
- ST8SIA6 (ST8 alpha-N-acetyl-neuraminide alpha-2,8-sialyltransferase 6)
